Organism: Homo sapiens
Source: Enrichr library LINCS L1000 Chem Pert
Set type: genes differentially expressed after treatment with a drug or compound
Resource: https://clue.io/

Up-regulated or higher (27):
SERINC5 EPHA3 MGP RGS10 PDCD4 PAPSS2 ANXA2 SCD HMGB2 CCL5 ST6GALNAC2 SEMA3C FGFR4 RGS2 MATN2 TXNIP GPX3 CLEC2B SOX4 ITGB1BP1 CDKN1B DHRS2 NEFL STAT4 HOXC6
GATA6 NDNF

Down-regulated or lower (27):
BASP1, CDC25A, CHAC1, CHN1, CP, DDIT4, FGG, GREM1, GRIA2, H1-0, HHEX, IGFBP5, ITGB1BP1, JMJD6, LPAR1, LRIG1, MAT2A, NPDC1, NXT1, PEA15, PFKFB3, SCG5, SLC7A11, TMEM158, TSPYL5,
UGT2B17, WNT5A

Gene list: LJP006 LNCAP 3H-torin-1-0.12
